# AZD-1283

Organism: Homo sapiens
Source: Harmonizome dataset LINCS L1000 CMAP Chemical Perturbation Consensus Signatures
Set type: small molecule perturbation
Association: gene-small molecule associations by differential expression of gene following small molecule perturbation
Measurement: gene expression by L1000 assay

Increased expression (3):
XIC, SIRT3, BSPRY

Decreased expression (2):
RPS4Y1 E2F2
